Organism: Homo sapiens
Source: Harmonizome dataset LINCS L1000 CMAP Signatures of Differentially Expressed Genes for Small Molecules
Set type: small molecule perturbation
Association: gene-small molecule associations by differential expression of gene following small molecule perturbation
Measurement: gene expression by L1000 assay

Increased expression (96):
1060P11.3, ADAM9, ALOX5AP, AMIGO2, ANXA4, ATF3, BTG2, C3, CALD1, CCL20, CD24, CD74, CEACAM6, CES1, CFB, CFI, CHEK1, CHI3L1, CHST15, CLIC5, CRABP2, CSTA, CXCL5, CYTIP, DDIT4,
DEPP1, DKK3, EPAS1, FADS2, FDFT1, FEZ1, G0S2, GRB7, GUSBP11, GUSBP3, HBB, HBP1, HCAR3, HILPDA, HLA-DQA1, HMGB1, HMGCR, IDH1, IGL, INSIG1, KRT5, KYNU, LPL, LTB, LTF,
LYPD1, MCAM, MECOM, MMD, MMP7, MSMO1, MUC16, MUC4, NGRN, NPIPB3, OPTN, PEG10, PFKFB3, PKM, PMAIP1, PPP1R3C, PRKCD, PRR15L, RBM3, RGCC, RGS1, RNASE1, RRAD, RRP8, S100A8,
S100A9, SCGB1D2, SCGB2A1, SELENBP1, SEMA3C, SLCO3A1, SNN, SPP1, SQLE, SSPN, THY1, TMC5, TMPRSS3, TPM4, TPP1, TRIB3, VTCN1, XIST, ZFP36L1, ZFP36L2, ZNF395

Decreased expression (39):
- ADGRG6 (adhesion G protein-coupled receptor G6)
- ATF6 (activating transcription factor 6)
- ATP8A1 (ATPase phospholipid transporting 8A1)
- CDH2 (cadherin 2)
- CLIC4 (CLIC family member 4)
- CXCL9 (C-X-C motif chemokine ligand 9)
- DLC1 (DLC1 Rho GTPase activating protein)
- DST (dystonin)
- DUSP6 (dual specificity phosphatase 6)
- EPHA3 (EPH receptor A3)
- ERBB2 (erb-b2 receptor tyrosine kinase 2)
- GCH1 (GTP cyclohydrolase 1)
- HAPLN1 (hyaluronan and proteoglycan link protein 1)
- HMGCS2 (3-hydroxy-3-methylglutaryl-CoA synthase 2)
- HOXC6 (homeobox C6)
- HSPB8 (heat shock protein family B (small) member 8)
- ITM2A (integral membrane protein 2A)
- KBTBD11 (kelch repeat and BTB domain containing 11)
- KLF4 (KLF transcription factor 4)
- LGALS3BP (galectin 3 binding protein)
- MACF1 (microtubule actin crosslinking factor 1)
- MAP7 (microtubule associated protein 7)
- P2RX5 (purinergic receptor P2X 5)
- PCCB (propionyl-CoA carboxylase subunit beta)
- PHACTR2 (phosphatase and actin regulator 2)
- PPP2R5E (protein phosphatase 2 regulatory subunit B'epsilon)
- PRR7 (proline rich 7, synaptic)
- PTPRD (protein tyrosine phosphatase receptor type D)
- RCAN1 (regulator of calcineurin 1)
- RGS4 (regulator of G protein signaling 4)
- RNF128 (ring finger protein 128)
- RUFY3 (RUN and FYVE domain containing 3)
- SGPP1 (sphingosine-1-phosphate phosphatase 1)
- SLC27A2 (solute carrier family 27 member 2)
- TESC (tescalcin)
- TFF1 (trefoil factor 1)
- TFF3 (trefoil factor 3)
- TIMM9 (translocase of inner mitochondrial membrane 9)
- TPD52L1 (TPD52 like 1)

Set: BRD-K68185022_Ursolic Acid_AGS_6.0_h_70.07_um
